# LJP006 HME1 3H-XMD-1150-1.11

Organism: Homo sapiens
Source: Enrichr library LINCS L1000 Chem Pert
Set type: genes differentially expressed after treatment with a drug or compound
Resource: https://clue.io/

Up-regulated or higher (52):
- PIK3C2B (phosphatidylinositol-4-phosphate 3-kinase catalytic subunit type 2 beta)
- TUFT1 (tuftelin 1)
- H1-2 (H1.2 linker histone, cluster member)
- DAPK1 (death associated protein kinase 1)
- CXCL2 (C-X-C motif chemokine ligand 2)
- PLK2 (polo like kinase 2)
- IER5 (immediate early response 5)
- RGS4 (regulator of G protein signaling 4)
- H2BC21 (H2B clustered histone 21)
- TFRC (transferrin receptor)
- IFI6 (interferon alpha inducible protein 6)
- CDC42BPA (CDC42 binding protein kinase alpha)
- DNAJB1 (DnaJ heat shock protein family (Hsp40) member B1)
- GPNMB (glycoprotein nmb)
- ZMAT3 (zinc finger matrin-type 3)
- CEMIP2 (cell migration inducing hyaluronidase 2)
- PTGS1 (prostaglandin-endoperoxide synthase 1)
- CADM1 (cell adhesion molecule 1)
- CDKN1A (cyclin dependent kinase inhibitor 1A)
- HSPB8 (heat shock protein family B (small) member 8)
- DLC1 (DLC1 Rho GTPase activating protein)
- MYO6 (myosin VI)
- BST2 (bone marrow stromal cell antigen 2)
- MEF2C (myocyte enhancer factor 2C)
- HSPA1A (heat shock protein family A (Hsp70) member 1A)
- SERPINI1 (serpin family I member 1)
- NPR3 (natriuretic peptide receptor 3)
- MGP (matrix Gla protein)
- KIF2C (kinesin family member 2C)
- INSIG1 (insulin induced gene 1)
- PMAIP1 (phorbol-12-myristate-13-acetate-induced protein 1)
- ATF3 (activating transcription factor 3)
- HSPA6 (heat shock protein family A (Hsp70) member 6)
- ENC1 (ectodermal-neural cortex 1)
- LGALS3 (galectin 3)
- SLC25A4 (solute carrier family 25 member 4)
- TPM2 (tropomyosin 2)
- EEF1A2 (eukaryotic translation elongation factor 1 alpha 2)
- BTG2 (BTG anti-proliferation factor 2)
- KLF10 (KLF transcription factor 10)
- EPHA4 (EPH receptor A4)
- RGS2 (regulator of G protein signaling 2)
- ZNF331 (zinc finger protein 331)
- REEP1 (receptor accessory protein 1)
- SST (somatostatin)
- MAOB (monoamine oxidase B)
- ISG15 (ISG15 ubiquitin like modifier)
- GSTM3 (glutathione S-transferase mu 3)
- EFNB2 (ephrin B2)
- ZFP36 (ZFP36 zinc finger CCCH-type)
- GFOD1 (Gfo/Idh/MocA-like oxidoreductase domain containing 1)
- ITM2A (integral membrane protein 2A)

Down-regulated or lower (62):
ALCAM, ANKRD49, ANXA1, BCL11A, BIRC2, CBLB, CD40, CD9, CEP57, CFLAR, COL9A3, CRABP1, CSTA, DARS1, ELANE, FOXO1, GLUL, GPX2, HOMER2, HOXA10, IKZF1, IL7R, IRF2, ISG20, JRKL,
KLF6, KLHL9, KRCC1, KRT13, KRT15, KRT5, KRT6A, KRT7, KYNU, LMNB1, MCTP1, MMP14, MSMB, NTS, PLAC8, PNO1, PPARG, RNASE4, RPL27A, RPL38, RPLP2, RPS11, S100A12, SCD5, SERPINB3,
SMCO4, SNRPE, SOCS2, SORD, STEAP1, TF, TFF3, THAP11, TMEM123, TP63, TRAPPC3, TXNDC9
